# Topotecan (hydrochloride)_NCI-H23

Organism: Homo sapiens
Source: Harmonizome dataset Tahoe Therapeutics Tahoe 100M Perturbation Atlas
Set type: drug perturbation
Association: gene-drug perturbation associations by differential expression of gene following drug perturbation
Measurement: gene expression by RNA-seq

Topotecan (hydrochloride) perturbation in NCI-H23 cell line (Tahoe Therapeutics)

Increased expression (100):
PTMA, NPM1, EEF2, RPS3, GFPT1, HNRNPA2B1, HSPA8, RPL37A, EEF1A1, ANKRD36, RPL26, PTPRN2, TPM3, UBR4, SNRNP200, RPS2, MCL1, HSP90B1, STAT1, MYH9, OGA, COPA, XPOT, PLEC, MKI67,
CTTN, DDX39B, CAMTA1, SF3B1, KRT18, ZCCHC7, CEP192, AP2B1, CNBP, EIF3A, NCAPD2, CEP250, DNAJC5, KDM3A, RRM2, PPP6R3, HSPA9, HNRNPA3, HSPA5, HIVEP2, RPL3, FKBP4, NTSR1, PUM2, SRPK1,
RYK, ADAR, SET, CLTC, SMAD3, GIGYF2, PRPF8, CSNK1A1, RPL7A, HNRNPU, TAF15, PDIA5, HOOK2, NUMA1, LARS1, TRIO, KDM4B, TPT1, G3BP1, EIF4B, TRPC4AP, SEC31A, MORF4L2, GOLGA3, SRRM2,
MAD1L1, RPN1, TMEM165, TLN1, RPS18, COPG1, RBM28, EIF4H, GOSR2, PMM2, CKAP5, MDC1, HDGF, DDIT4, POLR2B, SPTBN1, NAP1L1, WRN, NCKAP1, SETD5, HYOU1, NSD2, RPS12, AKAP9, SLC25A37

Decreased expression (100):
- TFPI2 (tissue factor pathway inhibitor 2)
- AKAP12 (A-kinase anchoring protein 12)
- GAPDH (glyceraldehyde-3-phosphate dehydrogenase)
- TMSB10 (thymosin beta 10)
- TXNRD1 (thioredoxin reductase 1)
- GRAMD1B (GRAM domain containing 1B)
- PDE4D (phosphodiesterase 4D)
- YBX3 (Y-box binding protein 3)
- TM4SF1 (transmembrane 4 L six family member 1)
- ATP1B3 (ATPase Na+/K+ transporting subunit beta 3)
- OSMR (oncostatin M receptor)
- UBC (ubiquitin C)
- EGR1 (early growth response 1)
- RIMS2 (regulating synaptic membrane exocytosis 2)
- SLC2A3 (solute carrier family 2 member 3)
- VIM (vimentin)
- ERO1A (endoplasmic reticulum oxidoreductase 1 alpha)
- ENO1 (enolase 1)
- ITPR2 (inositol 1,4,5-trisphosphate receptor type 2)
- TPI1 (triosephosphate isomerase 1)
- PABPC1 (poly(A) binding protein cytoplasmic 1)
- EML4 (EMAP like 4)
- PHLDA1 (pleckstrin homology like domain family A member 1)
- VMP1 (vacuole membrane protein 1)
- SEMA3C (semaphorin 3C)
- STC1 (stanniocalcin 1)
- RPLP1 (ribosomal protein lateral stalk subunit P1)
- PFN1 (profilin 1)
- ELL2 (elongation factor for RNA polymerase II 2)
- PHLDB2 (pleckstrin homology like domain family B member 2)
- ITGA2 (integrin subunit alpha 2)
- POTEF (POTE ankyrin domain family member F)
- THSD4 (thrombospondin type 1 domain containing 4)
- CAPZA1 (capping actin protein of muscle Z-line subunit alpha 1)
- CDK17 (cyclin dependent kinase 17)
- PDE10A (phosphodiesterase 10A)
- EIF4A1 (eukaryotic translation initiation factor 4A1)
- SMURF2 (SMAD specific E3 ubiquitin protein ligase 2)
- TANC2 (tetratricopeptide repeat, ankyrin repeat and coiled-coil containing 2)
- IMMP2L (inner mitochondrial membrane peptidase subunit 2)
- JMJD1C (jumonji domain containing 1C)
- NF1 (neurofibromin 1)
- RPLP0 (ribosomal protein lateral stalk subunit P0)
- SYNE2 (spectrin repeat containing nuclear envelope protein 2)
- ASH1L (ASH1 like histone lysine methyltransferase)
- ITGB1 (integrin subunit beta 1)
- HSP90AA1 (heat shock protein 90 alpha family class A member 1)
- PITPNC1 (phosphatidylinositol transfer protein cytoplasmic 1)
- EIF4G3 (eukaryotic translation initiation factor 4 gamma 3)
- FNDC3B (fibronectin type III domain containing 3B)
- RASAL2 (RAS protein activator like 2)
- SLC38A2 (solute carrier family 38 member 2)
- SEPTIN7 (septin 7)
- DST (dystonin)
- NFE2L2 (NFE2 like bZIP transcription factor 2)
- LATS2 (large tumor suppressor kinase 2)
- SLC4A7 (solute carrier family 4 member 7)
- TFPI (tissue factor pathway inhibitor)
- S100A6 (S100 calcium binding protein A6)
- NFAT5 (nuclear factor of activated T cells 5)
- ATP2B1 (ATPase plasma membrane Ca2+ transporting 1)
- DOCK5 (dedicator of cytokinesis 5)
- IGF1R (insulin like growth factor 1 receptor)
- NLGN1 (neuroligin 1)
- MDGA2 (MAM domain containing glycosylphosphatidylinositol anchor 2)
- IGF2BP3 (insulin like growth factor 2 mRNA binding protein 3)
- LRPPRC (leucine rich pentatricopeptide repeat containing)
- BASP1 (brain abundant membrane attached signal protein 1)
- CALD1 (caldesmon 1)
- BMPR2 (bone morphogenetic protein receptor type 2)
- RPL12 (ribosomal protein L12)
- ATP5F1E (ATP synthase F1 subunit epsilon)
- RPL8 (ribosomal protein L8)
- UBE2D3 (ubiquitin conjugating enzyme E2 D3)
- CBX3 (chromobox 3)
- ZBTB20 (zinc finger and BTB domain containing 20)
- RPL34 (ribosomal protein L34)
- VCL (vinculin)
- RPS27 (ribosomal protein S27)
- PDIA3 (protein disulfide isomerase family A member 3)
- LOC102724023 (glutamine amidotransferase class 1 domain containing 3B)
- RPL23 (ribosomal protein L23)
- MATR3 (matrin 3)
- ADGRG6 (adhesion G protein-coupled receptor G6)
- PTMS (parathymosin)
- NR4A2 (nuclear receptor subfamily 4 group A member 2)
- NR4A3 (nuclear receptor subfamily 4 group A member 3)
- LOC112694756 (uncharaterized LOC112694756)
- APLP2 (amyloid beta precursor like protein 2)
- SSH2 (slingshot protein phosphatase 2)
- BPTF (bromodomain PHD finger transcription factor)
- TAGLN2 (transgelin 2)
- CALM1 (calmodulin 1)
- MAP3K2 (mitogen-activated protein kinase kinase kinase 2)
- H1-0 (H1.0 linker histone)
- RTN4 (reticulon 4)
- PHF14 (PHD finger protein 14)
- B2M (beta-2-microglobulin)
- SVIL (supervillin)
- EGFR (epidermal growth factor receptor)
